Organism: Homo sapiens
Source: Harmonizome dataset LINCS L1000 CMAP CRISPR Knockout Consensus Signatures
Set type: gene perturbation
Association: gene-gene associations by differential expression of gene A following perturbation of gene B
Measurement: gene expression by L1000 assay

Increased expression (250):
ZDHHC6, CDC20, MMP12, ACSL5, MGP, PLN, CDCA4, USP7, NES, RAD23B, GSTT1, SRSF1, C7, TM9SF3, NUCKS1, PRUNE2, MYH11, SIRT3, CEP55, HNMT, SLC37A4, KDM5D, ALDH1A2, HELLS, PDIA3,
OLFM4, ANGEL2, GARS1, TMEM158, PRDX2, FOXF1, MOXD1, FOXM1, NCAM1, ZBTB18, DACH1, GPM6A, CSRP3, POLE2, OIP5, CCNA2, PBX1, CD52, NUSAP1, CDC42EP3, OLFM1, HS2ST1, ACOX2, MTMR11, SUV39H1,
GALNT6, DEFA5, KIF11, FBP1, KIF20A, GANAB, DLGAP5, ASF1B, HMGB2, RXRA, CCDC47, CPA3, SLC5A6, PID1, GATM, A2M, CADPS2, HMGB1, THAP12, CADM1, DEFA6, ESD, SRP9, ANP32E, BCHE,
H1-0, SUB1, BARD1, JCHAIN, CNR1, DUT, EPHB2, FERMT1, PCP4, RNASE6, CHEK2, LARS1, FXYD6, GINS2, ASCL1, PARM1, COL1A2, SRSF6, MAP2K6, RAPSN, CLCA1, SUCLG2, PGC, SLIT2, DET1,
CDC42EP4, IL33, NEK2, ARL4A, AGR2, POLG2, TRMT5, SKIC8, IGFBP2, RNASEH2A, NFATC3, SORD, PAK1, TMX1, PGAM1, MICU2, BIRC5, LGR5, SATB2, KIF15, TBL1X, LPXN, EIF1AY, SLC25A15, CBR4,
ESR1, PSIP1, TIA1, THYN1, COX15, LMNB1, SPTLC1, BUB3, LSM5, DHFR, DPYD, IARS2, COL4A3, CCR5, UBE2S, SFTPC, TNFSF13B, LMNB2, RFC3, AGPAT5, CYP2B6, TSPAN7, NUDT4, ACP6, ENO2,
FABP1, RAP2A, ARNT2, KIF18B, RRM1, TNC, FAM120A, GTSE1, NSMCE4A, GIMAP6, PRC1, HGSNAT, FBXW2, PLPP3, IL27RA, CD93, NR2F1, AURKB, CD1B, NDNF, JADE2, HAPLN1, FEN1, PSRC1, DNMBP,
FABP7, PRKDC, MYO5C, GSAP, SLC16A1, SNCAIP, COQ2, NCAPH, DPY19L1, RPS5, CD1E, TEK, DCLRE1A, PHB2, CEP15, TMPO, NSL1, PPA2, RUFY3, GNA14, ZNF589, CCNF, DDOST, CHN2, NSD2,
TMEM168, INSIG1, RPS4Y1, ITGB3BP, PDLIM3, SLC47A1, CLEC10A, COL4A6, LIG1, IDE, ANXA6, PDK3, GNPAT, CENPF, MAOB, AKR7A3, CYP39A1, ADRA2A, CYP4F2, SET, ALDH6A1, FKTN, ISOC1, ASF1A, PCGF2,
NDP, F8, DYNC1LI2, MYBL1, PAGE4, COPS7A, PCK2, LUC7L3, CD200, SLF2, SFTPA2, PKIA, LBR, TMEM38B, HPGD, UNG, ADGRL3, HADHA, SLC26A3, DDHD2, GLO1, ANKRD49, LANCL1, HMGN2, ELAPOR1

Decreased expression (250):
S100A9, SLPI, SYNGR3, S100A8, HSPA1A, PERP, CXCL8, LCN2, MAP7, ATF3, TFPI2, S100A7, GADD45A, SERPINB2, F2RL1, CLTB, KLK11, KLK10, KRT14, DNAJC6, FTH1, DEFB1, TM4SF1, GPRC5A, EGFL6,
C3, HMOX1, H1-2, PXDN, TRIM29, PI3, AREG, NID2, FOSL2, RND3, KRT17, HSPA6, JUP, STC2, DSP, BHLHE41, CRYAB, CRISP3, ADAMTS1, FOXD1, MVP, PPL, SGK1, CDKN1A, TUFT1,
CFB, SCPEP1, AMDHD2, FOLR1, NAMPT, SCGB2A2, LOX, IER5, TNFAIP6, DTX4, PSCA, LAMB1, ECM1, THBS2, DDX21, CSTA, SCGB2A1, JMJD6, KRT7, LRRC15, NXN, CD55, DNMT3A, PFKFB3, SAT1,
KLK5, VTCN1, L1CAM, IL6, KRT19, PPP1R15A, YPEL5, CAPN1, MFAP5, PLK2, SIK1, ADM, ISG20, LOC105375355, CFD, EFNA1, AQP3, PITX3, MT1X, MAP1LC3B, CSRP2, PLAAT3, ANXA1, IL1RN, FABP4,
BEX4, BASP1, KRT6A, NEU1, SPINT1, H2AC6, EMP1, UCP2, PRAME, NNMT, ELF4, COL5A1, H2BC5, CX3CR1, RHOD, CTSD, BICC1, NT5E, DBN1, WWC1, HSPH1, QPRT, IGF1R, HSPB1, KLK7,
TCN1, GALNT14, TIMM22, VNN1, SOX4, CP, CDKN1C, EHD3, STC1, TSPAN13, H2BC12, SERPINH1, SLC1A1, GAS1, S100A12, KRT5, RGCC, INHBA, DNAJB1, AKR1C2, TGM1, MYO1B, SOD2, KRT16, AKR1C1,
WASF1, TIPARP, CLCA2, SERPINB1, RGS16, KRT23, VPREB1, CASP2, PRRG1, DNAJB2, TACSTD2, EPS8L2, CLIC3, MAL, KRT13, RRAGC, MGLL, AEBP1, S100A14, CYP4B1, IRF7, EPHA2, EEF1A2, PDGFRL, ZBED2,
IGLL1, RIPK2, SNAI2, HK2, BUD31, DNAJC2, DDIT3, MIR22HG, HTRA1, ANGPTL4, PXDC1, TNFRSF12A, ABHD4, FNDC3B, SLC1A3, PNMA8A, GJA1, ALDH3B1, PIM1, ISG15, MEIS1, CRISPLD2, PLXNB2, SPRR1A, RRAD,
GAS6, KLF2, IL1B, ASAP2, COBL, SLC2A6, EPS8L1, LIMK2, SLC31A2, XIC, DNAJA1, ANXA3, AKR1B1, INPP4B, SST, BCL3, SSH3, RIPK4, KRT6B, BID, TNFRSF10B, COQ10B, MXRA5, SUPV3L1, CRABP2,
RHCG, MRPL18, LRRFIP1, ASS1, TMEM59, TPD52L1, EHD1, COL5A2, TAX1BP3, WIPI1, SLC38A1, GNG11, CEBPB, GPX3, TCP1, AKAP9, CD37, IRF1, HEBP2, SERPINB3, PEG10, KLK6, ZDHHC11, IFNGR1, MEG3

Set: SLC25A34
solute carrier family 25, member 34. SLC25A34 belongs to the SLC25 family of mitochondrial carrier proteins (Haitina et al., 2006 [PubMed 16949250]).[supplied by OMIM, Mar 2008] (NCBI Entrez Gene Database, 284723)
Link: https://ncbi.nlm.nih.gov/gene/284723
